Aztreonam-1100 mg/kg in CMC-Rat-Spleen-5d
Rattus norvegicus, Enrichr library DrugMatrix

Set type: genes differentially expressed in rat or human cells and tissues after a compound
Resource: https://ntp.niehs.nih.gov/drugmatrix/

Up-regulated or higher (296):
Fmnl1 Sypl1 Ppp1cc Hck Hprt1 Ccdc47 Srsf11 Cnot7 Vsir Rps19 Ptcd3 Trim5 Zfp36l1 Lcp1 Sp110 Pnp Ninj1 Bri3 Anxa1 Copa Snrpb Tagln Ddx6 Ltbp4 Tram1
Cdc50a Zup1 Prex1 Hnrnpk Rnase4 Son Rpl12 Irf7 Rac1 Vdac3 Rpl6 Rpsa Fth1 Trir Bnip2 Snx2 Cxcl10 Hp1bp3 Unc93b1 Ptprc Hspe1 Rab5if Helz2 Rpl10 Tardbp
Eef1b2 Gabarap C17h6orf62-ps1 LOC100910973 Hmgn1 Nup153 Snrpel1 Rab27a Ctsh P4hb Fcgr3a Prkd2 Tln1 Rps20 Acta2 Myadm C1qa Srgn Uba2 Ostf1 Rnf130 Psme2 Pip4k2a Cdh1 Sh3bgrl3
Tfrc Cbfb Ccnt2 Clta Smap2 Map2k1 Spop Eif5b-ps1 Cd53 Srsf5 Inpp5f Rbm39 Irf1 Zfc3h1 Rnasek Nedd4 Tyrobp Rasa3 Sec23b Rybp Aldh3a2 Tmed2 Cstb Cxcl12 Zfx
Fbxw11 Txn1 Cdc42 Prpf38b Rpl39 Araf Atp5f1c Prkd3 Gspt1 Rere Rps6 Selenow Cycs Abi1 Fundc1 Wdr1 Ppp1r18 Lyz2 Uso1 Etnk1 Marcks Samd9 Scp2 Tspan3 Marchf6
Zcchc7 Eef1g Arpc1b Selenop Ccl6 Selenof S100a4 Hspa8 Skap2 Atp1b3 Abcc1 Strn4 Id3 Rab29 LOC498277 Msl1 Wbp2 Pycard Rps5 Ldhal1 Canx Rad23b Tsc22d1 Wipf1 Hnrnpf
Bst1 Pik3cd LOC685020 Ssr2 RT1-DMb Shisa5 Trappc13 Hmox1 Dock8 Tgoln2 Irf2bpl Bcap31 Cept1 Pecr Cd74 Rps11 Fcmr Cnot8 Inpp5b Arl5c Cd37 Dynll1 Dek Vcam1 Npm1
Cnp Gngt2 Sltm Hspa5 Ankrd13c Gpnmb Psma5 Cmpk1 Dstn Rbm3 Rpl29 Rack1 Rab11b Csrp1 Cd36 Aif1 Dennd5a Rpl10a Arhgdib Sec11a Ewsr1 Atp5pb Pon2 Fbxl5 Sptbn1
Ets1 Ptpn18 Lck Rb1 Ctss Npy Stat2 Ccni Ccl5 Pilrb2l2 Uhrf2 Hopx Atp5mc1 Peli1 Sft2d1 Pdia3 Cd44 Cxxc5 Pole4 Slc40a1 Nap1l4 Cblb Dnase1l3 Zc3h15-ps3 Pabir1
Entrep3 Ece1 Serpinb9 Dnaja2 Mycbp2 Prdx1 Myh9 Tpm4 Vegfa Morc3 Hnrnpa1 Spic RT1-Da Popdc2 Psma4 Pcbp1 Calm2 Cert1 Abi3bp Arhgap27 Tsc22d4 Hmga2 Secisbp2l Tcf7 Ipo7
Pum2 Ly86 Top1 Il2rg Cp Psma1 Dyrk2 Adgre5 Nek9 Rhoa Crlf3 Mrfap1 Hnrnpm Slc25a3 Ybx3 Rheb Bcas2 Ranbp9 Arf4 Hipk1 Pnrc2 C1h9orf40 Clec4a3 Tagln2 Cltc
Lamtor2 C1qc Cd48 Snw1 Clu Ca2 Notch2 Psmb9 Cul3 LOC641523 Hectd1 Mob1a Gdi2 Ogt Sash3 Fbln5 Plac8 Mfge8 Tbc1d14 Ybx1 Btg2

Down-regulated or lower (304):
Psme1, Kifc1, Carhsp1, Kel, Nme1, Tubb5, Wdr12, Orm1, Gpx3, Zeb1, Ccdc22, Ucp2, Psmb3, C1qbp, Sars1, Fbxw5, Sub1, Anp32e, Cdk1, Dync1li2, Coro1b, C1h11orf58, Mdc1, Banf1, Capg,
Map2k5, Ciapin1, Mtmr10, ARD1, Rapsn, Atp6v0b, Zmat2, Gda, Anapc15, Ckap5, Cc2d1b, Mmp14, Erp29, Trappc1, Sparc, Tmem223, Rpl32, Cenpt, Cggbp1, Lig1, Rpl35a, Ldha, Stmn1, Incenp, Eln,
Alas2, Tst, Ifrd2, Pitpnm1, Ptpa, Cuta, Ubl4a, Calm3, Dnajc15, Arf5, Ap2m1, Ddx24, Fcf1, Pcolce, Slpi, Tmem222, Per1, Xpo7, Ptprj, Gpat4, Glul, Copz1, Ctla2a, Eif4ebp1, Nptxr,
Txnip, Lgals3bp, Rnps1, Arl2bp, Pitpnb, Runx1, Dis3l, Psmd2, Ehd2, Dhrs1, Vim, Ibsp, Puf60, Hk1, Lsp1, Alad, Exosc4, Prph, Odc1, Tor1aip1, Oasl, Eif5, Cdkn2c, Uqcc2, Tacr1,
Ptpn6, Atp6v1c1, Hmgb2, Atg101, Phf21a, Galnt2, Rpl21, Nudt16l1, Clps, Rbm17, Naxe, Psmb10, Mrps33, Glod5, Clpp, Fgf9, Lzts2, Ip6k1, Zfp219, Cops4, Timm13, Emc10, ELA2, Med25, Tmem134,
Nlgn2, Nsmce1, Pts, Amfr, Pola2, Fip1l1, Mvd, Lat, Mybl2, Zdhhc16, Tubb4b, Arl4a, Macroh2a1, Psmb7, Gata1, Pygo2, Mrpl28, Prdx2, Srd5a3, Mmp2, Acly, Eif3g, Haus7, Rabl6, Mob2,
Rhog, Nme2, Mcpt1, RGD1564906, Arap1, Mpp1, Prg2, Tarbp2, Cox14, Utp3, Tmem50a, Fcna, Rab4b, Dut, Mknk1, LOC682217, Ndufs7, Gstt3, Tmem38a, Psmd13, Mdh2, Dnpep, Ptp4a3, Sdhb, Mbd3,
Rps17, Bacc1, Dennd4b, Cela1, Ppp1ca, Supt16h, Atp13a1, Uqcrh, Bach1, Arid2, Rbis, Isyna1, Tmem176a, Adora3, Ppie, Lamtor4, Fcgrt, Nup93, Actl6a, Ddi2, Tuba1b, Nap1l1, Cfl1, Cad, Gstp1,
Ttn, Rela, Dctpp1, Tpt1, Polr2i, Hddc2, Prf1, Ncaph2, Phb2, Fbxo7, Akr1a1, Use1, Tmem256, Nedd8, Ypel4, RGD1561181, Tle5, Racgap1, Ube2z, Hbs1l, Stx5, Prelid1, Nup210, Psmd3, Csde1,
Lypla2, H1f0, Lmo4, Kcnn4, Mpst, Cyb561a3, Rps8, Smox, Dus1l, Pbx3, Prc1, Tmem147, Casp2, Spc24, Ndufb8, Khk, Msrb1, Flna, Itpa, Pmvk, Gp2, Rai14, Tmem14c, Dusp11, Ubxn6,
Ubqln4, Cpb1, RGD1563521, Wdr83os, Dpp4, Haus4, Smad5, Mogs, Tnpo3, Pla2g1b, Sumo3, Sert1, LOC366772, Rcn3, Rarres2, Clns1a, Prps1, Pom121, Rps3a, Sycn, Cops6, Larp7, Cbx6, Rassf5, Guk1,
Tcp1, Psmd9, Cavin3, Kmt2b, Abcb6, Isca1, Dusp2, Cdca8, Fancd2, Cpa1, Ndufaf8, Minpp1, Dhrs11, Tmcc2, Mrpl17, Maml3, Arhgap21, Sae1, Pmpca, Psma6, Rexo2, Sod1, Urod, Psmc4, Ndufb11,
Psmd4, Rps10, Bcr, Mta2
